Set: 6hr phorone (part 1 of 2)
Species: Rattus norvegicus
Database: Enrichr library TG GATES 2020
Set type: genes differentially expressed in rat or human cells and tissues after a compound
Resource: https://toxico.nibiohn.go.jp/english/

Genes (3178):
Zftraf1, Utp18, Necab2, Mphosph6, Zbtb43, Cd2bp2, Aldh16a1, Psd4, Ppp1r37, Pdcd4, Hpse, Trmt2a, Prmt2ip, ZNF182, Nolc1, Psmg1, Hnrnpm, Cth, Snupn, Ntpcr, Ehd4, Sfxn5, Lrp8, Gnl3, Eif4ebp1,
Trmt6, Tfrc, Sun2, Lrrc45, Hltf, Cygb, Slc33a1, Tubb5, Zrsr2-ps1, Pdk4, Washc3, Klhl13, Jpt1, Gps2, Ddah1, Ap3s2, Smim22, Kansl3, Lrrc47, Rbm15b, Klc4, 2610008E11Rikl, Repin1, Rab7b, Gpr68,
Ndufaf1, Klhl25, Ctps1, Taf11l1, Vps41, Serpina3n, Pycard, Gask1b, Pogz, Gsr, Sde2, Alkbh4, Gmnn, Mdm4, Lrp2, Inhbe, Hapstr1, Junb, Map3k6, Rab29, Katna1, Cwc25, Dram2, Slfn3, Hnrnpa1,
Stk24, Ldaf1, Etf1, Map3k20, Slc6a12, Rpn1, Samd4b, Col4a5, Akap13, Ndufv3, Lims2, Wnt2, Utp23, Map1b, Cldn3, Cpap, Hdc, Prmt3, Dnajc22, Arsk, Nasp, Nle1, Slc25a13, Reps1, Nrbp2,
Arhgef10l, Suds3, Tnfaip6, Hint3, Baz1a, Ift43, Bltp1, Sdr42e1, Bbs1, Vps37a, Napg, Wdr75, Fbrsl1, Lrrc28, Ccnf, Cavin2, Ei24, Acbd4, Foxred1, Pafah1b2, Rab5a, Aldoa, Pdgfc, Nmrk1, Efr3a,
Txn1, Togaram1, Nup153, Tmem218, Lmo7, Hacl1, Nav2, Noc2l, MFSD14A, 6430548M08Rikl, Nadsyn1, Slc22a25, Blvra, Zfp143, Rint1, Fbxo30, Fosb, Dusp8, Dnase2b, Agtr1a, Dstl1, Rdx, Thnsl1, Skic2, Tysnd1,
Usp36, Tmem11, Dot1l, Sardh, Zfyve27, Rnf44, Edem2, Mmp24, Prmt9, Foxp1, Ybx3, Spata13, Gch1, Ldah, Unc5cl, Pstk, Aldh3a2, Zfyve21, Zwint, Mcf2l, Kdm1a, Vsig10, Slc25a10, Rps6kc1, Etfbkmt,
LOC102554883, Vasp, Sri, Magix, Specc1, Naga, Macrod2, Celf1, Mapk6, Igsf5, TMEM170, Lpar6, Pkp4, Evi5, Apol9a, Pkdcc, Pip5k1c, Tuba4a, Adamts7, Tmem63a, Sorbs1, LOC100912449, Erbb3, Ube2b, Mtx1, Rfc1, Slc19a1,
Nudt22, Cisd3, Dtx3l, Zfp777, Pgrmc2, Cilk1, Pfkl, Cars1, Thap12, Dgka, Bcl2l1, Fggy, Mrpl16, Klhl24, Nop16, Klf12, Drg2, Cd320, Jup, Tut1, Nploc4, Zfp958l1, Tspyl4, Fam53a, Xpo4,
Mbnl3, Dnajc12, Arsa, Atp2a2, Zfp322a, Mafg, Serpinb9, Capn1, Ccp110, Nln, Wdr91, Bmal1, Srpk1, Gstm3, Ift81, Slc6a8, Maf1, Dusp5, Cast, Ttc5, Mgam, Adprm, Ecsit, Abca3, Rsrc2,
Zfp704, Itgb5, Egln2, Me1, Nrarp, Ccdc90b, Tbc1d31, LOC102546784, Zfr, Slc31a2, Zer1, Apobec1, Grpel2, B4galt1, Ppie, Kpna4, Map2k6, Elapor1, Pgcka1, Ldb2, Zfp764l1, Sidt2, Rars1, Chsy1, Naa15,
Copg2, Sec24d, LOC100912167, Cyp4v3, Spsb1, Ociad2, Rbm26, Meox2, Slc48a1, Aph1a, Grb10, Eif3a, Tcp11l2, Phldb2, Whamm, Nr4a3, Abat, Ssbp3, Ythdf2, Dctn1, Usp27x, Cul2, Ttc1, Rnase4, Shroom2,
Ddx39a, Anks4b, Rfx3, Urb2, Kansl2, Ccm2, Vipr1, Ddx20, C1qtnf1, Ppp4r3a, Cobll1, Cdca4, Nme7, Islr, Prdm2, Onecut1, Calml4, Ftsj3, Oxsm, Hpgds, Itgb3, Minpp1, Agfg1, Zfp772, Tle3,
LOC100912002, Fam13a, Arvcf, Tdp1, Pus7l, Plod2, Dolk, Ube4b, Il33, Fbxo25, Acd, Mcrip2, Nup37, Abcd1, Cse1l, Ubr2, Ocrl, Skida1, Zc3h8, Ackr4, Shpk, Grb14, Ppp2r2d, Pcm1, Gsap,
Cdkl5, Hps1, Slc30a1, Cd44, Lrat, Sanbr, LOC501038, Parp9, Epn2, Cobl, Tbc1d17, Sdcbp, Washc4, Fbxo34, Rassf1, Uroc1, H2bc21, Rbks, Sox17, Micu2, Hectd2, Mtfmt, Scfd1, Coq3, Uspl1,
Cog4, Nicn1, Zfp386, Samd9l2, Phc2, Otub2, Mrpl51, Rnasel, Fndc3a, Wdr24, Ercc6, Skil, Smarcad1, Tbc1d7, Stap2, Lamtor3, Ehbp1, Cnnm2, ZFP114, Lix1l, Hycc2, Tnfrsf1b, Agl, Noa1, Gucd1,
Ccdc66, Ifi35, Slco2b1, C2h1orf162, Bcas2, Pip4k2b, Ube2j2, Nfe2l1, Pdf, Ihh, Cldn10, Gpx2, Eif3b, Adnp, Sack1h, Pex39, Crnkl1, Sertad1, Sdr39u1, Lin7a, Tnrc18, Fgfr3, Prex1, Eif2b1, Gabarapl1,
Chmp4c, Thrsp, Rfx5, Pxn, Klf15, Rbm45, Tubb6, Acp2, Wdr3, Pprc1, Lmna, Arrb2, Fxr1, Egfl7, Dgkz, Trim25, Tcea3, Impact, Slc35d2, Cab39l, Mkks, Ppp2r2b, Tmem62, Mto1, Anapc16,
Hnrnpdl, Akirin2, Poglut2, Ceacam1, Adgrl2, Gemin5, Slc35b4, Tardbp, Gpr155, Iffo2, Epcam, Cgrrf1, Prune1, Tp53inp1, Sars1, Parp14, Mrps22, Ufd1, Tnfaip3, Hgh1, Abcc4, Prpf39, Efhd1, Ogt, Akap9,
Ap3m1, Pmvk, Ube2g2, Tbc1d2b, Cbr3, Ephb4, Tubg1, Cbarp, Flna, Nr2c2ap, Gpt2, Mon2, LOC102546432, Rad18, Nop56, Rnf152, Tmcc1, Sec14l2, Hnrnph1, Fbxo32, Pa2g4, Klhl36, Yju2b, Hao1, Crppa,
Psmd7, Prmt5, Tomm20, Riok1, Rps6ka3, Ctdp1, Rbmxl1, Ugdh, Gtf3c1, Zfyve26, Brms1l, Rilpl2, Lmo4, Arfgap2, Gfpt2, Zbtb5, Myzap, LOC100911534, Gtpbp10, Sema6a, Pecr, Ftcd, Tbc1d14, Exoc6b, Slc30a10,
Mmp19, Etv1, Dipk1a, Polr1f, P2ry14, Vps53, Khnyn, Snx24, Pdcl3, Pdcd7, Smg8, Herc3, Eif4e2, Tma16, Rhebl1, Zfp292, Akap8, Secisbp2l, Mims1, Lnpk, Parp2, Clec4a2, Hck, Prmt7, Amacr,
Armcx1, Dnajb9, Smpd4, Slc25a11, Rhbdf1, Rig1, Cog5, Lysmd4, Scamp2, Slc7a2, Pank2, Rhobtb3, Lclat1, Apbb2, LOC100911038, Tmbim7, Lhfpl2, Slc39a3, Patj, Ppp1r12a, Zfp207, Ca3, Ppil4, Klhl21, LOC100909675,
Msrb2, Ca5b, Phldb3, Rbfa, Nectin2, Ak6, Cpsf6, Nfia, MINUTE, Adra1b, Rb1, Tmem120b, Irf2bpl, Snx18, Rrp8, Nlk, Mcub, Jcad, Atg12, Ddx10, Tasor2, Appl1, Ncoa5, Mybbp1a, C11h21orf91,
Hspa13, Cdk2ap2, Ext2, Ruvbl2, Ddx56, Pycr2, Prelid3b, Dynlt2b, Nat8, Zbtb8os, Oard1, Mri1, Nhlrc2, Dao, Irgm2, Kifc2, Epc1, Parp12, Acp6, Phf13, Ptdss2, Tesk1, Tnpo3, Usp30, Pdp1,
Cebpg, Snap29, Paqr9, ZNF638, Tjp1, GM50478, Lepr, Scfd2, Vps33a, Mmp3, Pabpc4, Ttc36, Polg2, Akr1c12, Mdn1, Gprasp3, Ift25, Kctd15, Myl12a, Grem2, Aebp2, Rpf2, Mafk, Bbs2, Hdhd3,
Thnsl2, Id1, Lrrfip2, Ifi44l, Grm8, Zfp410, Spin4, Sdhaf2, Psmb10, Impa1, Txlng, Atf7ip, Aatf, Card19, Phlda2, Niban2, Gas6, Tgfa, Arf6, Klhl2, Gosr1, Itga6, Rrs1, Bltp3a, Prorp,
Mast4, Nr3c1, Pgam5, Plxnd1, Zfp467, LOC102555400, Simc1, Sgpl1, Fundc1, Gde1, Glyctk, Spg21, Tmem106b, RGD1564480, Ppl, Brwd3, Atg9a, Wwp2, Bckdk, Swsap1, Pald1, Ppp2r3b, Usp10, Tbl3, App,
Zfp746, Crip2, Nudt16, Kti12, Arih2, Prickle2, Naa60, Aspa, Riok3, Nrep, Adcy6, Trim14, Mplkip, Mettl5, Kras, Ankrd11, Sox6, Klf5, Ift172, Cibar1, Dglucy, Pmm1, Kansl1, Mettl15, Acot13,
Scoc, Psd3, Atp11a, Nqo1, Tsr1, Itsn2, Zfp622, Lancl1, Rexo2, Ptprf, Wwc3, Tnip2, Msi2, Dis3l2, Twnk, Nek3, Pfkfb3, Gclc, Cnot9, E2f5, Anxa2, Zbtb18, Coq8a, C1galt1c1, Parp4,
St3gal3, Pja2, Parn, Klf4, Oplah, Tmem214, Lonp2, Hnrnpr, Thyn1, Them7, Chka, Slc39a7, Mtmr4, Cystm1, Gsdmd, Foxa1, Dpy19l3, Fhl1, Wipf1, Pik3r4, Gsta3, Brf2, Bbs5, Morc3, Igfbp4,
Sult1c3, Rpp14, Wdr12, Skap2, Zhx2, Psme4, P2ry1, Trip6, Uri1, Bzw1, Ccdc120, Sox18, Rnd1, Stag2, Pdss2, Tmem143, Tbkbp1, Sult1c2a, Spire1, Hars1, Clec14a, Kcnj8, Zfp189, Tmem179b, Pias3,
Gstt2, Nr0b2, Fam8a1, Tcf7l2, Zfp568, Xdh, Zfp703, Slc37a4, Fxyd1, Atg16l1, Cebpz, Igsf10, Kdm5c, Nvl, Mthfr, C1galt1, Psmd14, Nrip1, Polr3d, Ift140, Tppp, Urb1, Abhd14a, Plxnb1, LOC100909729,
Dsg2, Kctd5, Cacul1, Per2, Rhob, Adap2, Prdm4, Steap3, Golt1b, Duoxa1, Ubap1, Dcun1d4, Cep68, Rrm1, Ankfy1, Pank3, Eaf1, Tnfaip2, Smim1, Fgd2, Anks1a, Igtp, Dnaja1, Alg14, Vhl,
Adgrl1, Mrps9, Vav2, Ciroz, Fbxo5, Osgin2, Slc26a1, Tle4, Tmem163, Peli2, Phf21a, Esrrg, Tubb2a, Nherf1, Abca1, Rngtt, Sash1, Rif1, Slc20a1, Tnfrsf26, Fjx1, Atp2b2, Chrac1, Rreb1, Dhx40,
Fyb1, Maged1, Hsd17b2, Tp53inp2, Anapc2, Ltv1, Spidr, Zswim7, Cmpk2, Etfdh, Map4k3, Mrpl34, Nrp1, Fem1c, Pus1, Amigo2, Efna1, Dock10, Fez2, Lmbr1, Tmem245, Sec13, Dnajc2, Myc, Rab14,
Hyal3, Usp14, Smad4, Ccdc51, Narf, Phf20l1, Sec22b, Bag5, Zfp688, Ercc3, Gbp7, Mrpl2, Mtrr, Arhgef12, Terf2ip, Fdft1, Ctnnal1, Tmem150a, Pigc, Gbf1, Tpst1, Ubr4, Mat2a, Uqcc4, Nat8f5,
Pak1ip1, Trit1, Atrn, Chac1, Tagln, Slc22a5, Rpa1, Gpr108, LOC102554695, Cidec, Rab38, Adgra3, Pbdc1, Ugcg, Rnaseh2b, Pxylp1, Inpp5b, Mrto4, Slc25a1, Umps, Pcnx4, Clk1, Hnrnpu, Noc4l, Ramp1,
Lmnb1, Etl4, Arhgef15, Mrps17, Ftsj1, Letm1, Foxk2, Nat8f4, Pnp, Nol8, Slc8a1, Fibp, Exosc5, Mapk9, Fads1, Coa4, Idh2, Fam20c, Gopc, Zfp36l2, Lrsam1, Prps1, P2rx7, Pnisr, Snx16,
Bhmt2, Rcbtb2, Yipf2, Tbc1d15, C9orf72, Lias, Amz2, Dock5, Slc46a3, Dek, Ifit2, Tmem17, Spink1, Plxnc1, Btaf1, Etfrf1, Sfi1, Txnip, St3gal6, Pals2, Nfib, Sltm, Pom121, Igip, Apex2,
Chd1, Actr8, Ivns1abp, Dmap1, Plekhf1, Mthfd2l, Adnp2, Taf4b, Arhgef26, Zyx, Kbtbd4, Papola, Fem1b, Fbxw5, Rxra, Aftph, Pomk, Ube2j1, Polg, LOC500013, Rcbtb1, Cklf, Znrd2, Actmap, Mrpl4,
Purg, Pbrm1, Lig3, Bcas3, Erg28, Nol9, Kif26b, Cxcl11, Ssh3, Isg15, N4bp1, Ppp4r2, Rest, C1h10orf88, Znrf3, Serpinb6b, Mettl16, Ferry3, Gcc2, Vwa8, Ppp3ca, Nol6, Cep15, Klhdc7a, Rnf144a,
Heca, Cul4b, Mapk8, Rab17, Tubgcp2, Ccnt2, Zfyve1, Nr4a2, Jmjd1c, Srsf1, Marcks, Alkbh1, Mcm6, Bod1, Il1r1, Atat1, Ptprk, Slc7a11, Zfp758, Fgf21, Ythdc1, Kdm6b, Eif2b3, Hdac6, Prickle1,
Agtrap, Gadd45b, Gatb, LOC102552343, Slc67a2, Il1a, Frk, Ercc5, Ppp1r10, Stat1, Camk2n2, Dtd2, Gpr146, Ptpn6, Sptbn2, Zbtb8a, Rnf103, Nudt12, Dcun1d5, Cdkn2aip, Gtf2h1, Amhr2, Nmral1, Itprid2, Aldh9a1,
Otud4, Adck2, Tkt, Arid5b, Fam149a, Suox, Optn, Fmo1, Slc35e3, Ntmt1, Stard5, Tp53i11, Atf4, Golgb1, Ptpn12, Cpt2, Mfsd6, Vcan, Dnaaf10, Zfp532, R3hdm2, Atp2c1, Snd1, Irx1, Med13,
Slc38a3, Tnfrsf12a, Wdr43, Arap1, Rhbdf2, Plpp1, Hykk, Unc5b, Fnip1, Eci2, Fktn, Esr1, Exph5, Fam76a, Bcat2, Mid1ip1, Utp11, Rnf141, Dpy19l4, Khdrbs3, Ccnd2, Gmeb2, Zmynd19, Pik3c3, Ets2,
Hyou1, Zdhhc13, Clip2, TCPM1, Rnf26, Cog8, C5l1, Ptprs, Carm1, Parp16, Fam171b, Polr2j, Wbp1l, Map3k4, Xbp1, Lrtm2, Bmyc, Nupr1, Lgals3, Zfpl1, Mapre1, Pla2g4a, Mzt1, Tpm4, Btg3,
Dpcd, Kif21a, Gmppb, Nt5e, Ttc9c, Bcl11b, Selenot, Mllt3, Zzz3, Kidins220, Myo18a, Snx10, Epas1, LOC100910427, Pip4p2, Tnn, Abcc6, Actg1, Tmem203, Eif2ak3, Rab20, Unc93b1, Ncoa7, Cyp2j3, Cpped1,
Ccdc28b, Sphk1, Oma1, Gucy1b1, Chn2, Eif1a, Ubtd1, Nxt2, Smad5, Txnl4b, Arhgap26, Vps33b, Tlcd3a, Onecut2, LOC134484068, Fbxl5, Srbd1, Orc2, Il34, Pvr, Ppp1r14a, Hnrnpa3, Aco2, Pex5, Shq1,
Cdh11, Dio3, Abcb8, Tdrd7, Hspa1a, Dkc1, Smarca2, Map3k12, Sptssa, Vps13b, Eomes, Crybg2, Sh3gl3, Cmtr1, Mrpl47, Get1, Ptprj, Slc7a1, CBM2, Pno1, Foxh1, Etnk2, Ccdc34, Zfas1, Pnkp,
Copb2, Dennd1b, B3gnt2, Msmo1, Hsf1, Mrpl39, LOC100911506, Smc1a, Prkcz, S1pr1, Dnajc21, Elf1, Slc3a1, Cyp8b1, Cgnl1, Sertad2, IRGM1, Fig4, Fbxo8, Il1r2, Cdk2, Cab39, Hirip3, Bend3, Slc15a1,
Lpcat3, Podxl2, Rabgap1l, Qprt, Piezo1, Ppt2, Kynu, Otud1, Atg7, Nags, Gtf3c4, Eef1e1, Rab3a, Urgcp, Lmo2, C1h9orf40, Glyatl2, Pabir1, Inhbb, Fat1, Phtf1, Btbd10, Clcf1, Gas5, Poteml2,
Gatm, Ptgr3, Fbxo11, Nrg1, LOC100911030, Enc1, Sav1, Rgl1, Itgb1, Palm2akap2, Stac3, Sirt3, Jarid2, Slc25a15, Setd4, Zfp395, Pbx2, Klf11, B3galnt1, Nipsnap1, Hmgcs2, Ifrd1, Exoc2, Rab11fip4, Alkbh2,
Fmo4, Nudt6, Polr1a, Fzd4, Ctc1, Bcl2l12, Adcy10, Aurkaip1, Btc, Ascc3, Folr2, Lims1, Sepsecs, Mlh3, Snx27, Dll1, Nfix, Shisa3, Otud6b, Gorasp1, Hip1r, Clec4a3, Nedd4l, Tm7sf3, Csnk1d,
Cgn, Ncdn, LOC100365089, Nrip3, Rhd, Epha2, G3bp1, Ctr9, LOC102550606, Zbtb10, Zc4h2, Gne, Mospd3, Zfpm1, Rnpep, Impdh2, Tifab, Chek1, Dhx16, Zfp503, Plpp6, Pter, Gramd2b, LOC100910286, Nkiras1,
Ywhag, Tmem67, Eapp, Egr2, Mgat1, Exoc3l2, Oser1, Tbl1xr1, Atxn7, Ino80b, Tyw1, Trip12, Rnf170, Dym, Aopep, Csrnp1, Hace1, Pck1, Stk17b, Slc35a1, Trmt61a, Hook1, Ube2o, Bop1, Rnf169,
Afg1l, Gatad2a, Adora2a, Adam6, Nudt16l1, Cyp2f4, Nap1l1, Taf1c, Ddx21, Neurl3, Gnb1l, Cdc42se1, Extl1, LOC120102855, Dtx4, Med24, Pklr, Bkgd, Coro7, Cdk12, Nme6, Riok2, Adpgk, Wipi2, Mideas,
Crls1, Sdad1, Rtel1, Rnls, Tamm41, Stat5b, Mad1l1, Mier3, Jun, E2f2, Nipsnap3b, Gys2, Cebpd, Nup62, Tsc22d1, Sec16b, Naa30, Eif2s1, Mtfp1, Acaca, Kxd1, Slc43a1, Clpb, C1h19orf12, Idh3g,
Atmin, Prrc1, Nfrkb, Tef, Fgr, Pwwp3a, Kitlg, Hmbs, Prr5, Slc22a8, Rnd3, Rnf151, Smoc1, Chmp2a, Macir, Klkb1, Cyfip2, Ppp2cb, Tcp11l1, Bcl10, Gart, Prelp, Dhx30, Tap1, Kcmf1,
Fsd1l, Wdr82, Fam174c, Igfals, Procr, Ercc8, Ubl3, Emc9, Tacc2, Smlr1, Alas2, Ndufaf4, Ipo5, Homer3, Acly, Dusp6, Dlg3, Hdac10, Zranb2, Ccdc91, Creg1, Lats2, Ptpn23, Slc16a6, Fryl,
Eif6, Plek2, Card10, Cimap1b, Llph, Lima1, Cyb561a3, Zbtb38, Lysmd3, Lsm10, Palmd, Slc39a6, Nlrc5, Steep1, Ccl24, Zbtb4, Ssh1, Cpt1a, Lrba, Terf2, Ltn1, Steap4, Sptan1, Spon2, Htatsf1,
Tollip, Chic1, Slc6a9, Phkb, Lgmn, Trub2, Zfhx3, Myh10, Ddit4, L3mbtl3, Mettl13, COX20B, Uqcc5, Irak1bp1, Sac3d1, Corin, Aifm2, Atp6v0e2, Mga, Fnbp4, Vps37b, Slc37a1, Pisd, Tbc1d9b, Erlin1,
Rrp1b, Fip1l1, Hmgcs1, Abcc3, Zmat1, Atp1b1, Heatr1, Slco2a1, Shmt1, Stk40, Rab40b, Tet3, Lyrm1, Sox4, Esd, Csgalnact2, Odc1, Blm, Fpgs, Rabgef1, Gprasp2, Ptprb, Zfp385a, Ecscr, Cep250,
Afg2a, Emc6, Igf2r, Ca2, Mims2, Myo7a, Gckr, Znrf1, Mpg, Cdc123, Vmac, Pabpc1l2a, Erlin2, Ppm1k, P4ha1, Patz1, Jade1, Bcat1, Rrp9, Rbms3, Stn1, Socs2, Mindy3, Socs3, Aff1
